Gene set: LJP005 BT20 3H-torin-2-10
Species: Homo sapiens
Database: Enrichr library LINCS L1000 Chem Pert
Set type: genes differentially expressed after treatment with a drug or compound
Resource: https://clue.io/

Up-regulated or higher (23):
- CRISPLD2 (cysteine rich secretory protein LCCL domain containing 2)
- LY6E (lymphocyte antigen 6 family member E)
- IFI44L (interferon induced protein 44 like)
- MX2 (MX dynamin like GTPase 2)
- CPD (carboxypeptidase D)
- FAM13A (family with sequence similarity 13 member A)
- CXCR4 (C-X-C motif chemokine receptor 4)
- CEBPD (CCAAT enhancer binding protein delta)
- CFD (complement factor D)
- IGFBP2 (insulin like growth factor binding protein 2)
- GRB7 (growth factor receptor bound protein 7)
- OGT (O-linked N-acetylglucosamine (GlcNAc) transferase)
- DHRS2 (dehydrogenase/reductase 2)
- DDIT4 (DNA damage inducible transcript 4)
- KDM3A (lysine demethylase 3A)
- BAMBI (BMP and activin membrane bound inhibitor)
- IFI6 (interferon alpha inducible protein 6)
- KHDC4 (KH domain containing 4, pre-mRNA splicing factor)
- GPNMB (glycoprotein nmb)
- TSC22D3 (TSC22 domain family member 3)
- ERBB3 (erb-b2 receptor tyrosine kinase 3)
- PMAIP1 (phorbol-12-myristate-13-acetate-induced protein 1)
- TFPI (tissue factor pathway inhibitor)

Down-regulated or lower (22):
DKK1, TM4SF1, CCND1, F3, MSLN, CALM1, DNAJB1, TDO2, CCNE2, MAT2A, STUB1, FABP7, MET, ID1, HBEGF, EPHA2, AKR1C2, CAV2, RPS11, ALDH1A1, FOSL1, DUSP5
